Gene list: TREML4
Species: Homo sapiens
Database: Harmonizome dataset LINCS L1000 CMAP CRISPR Knockout Consensus Signatures
Description: triggering receptor expressed on myeloid cells like 4 (NCBI Entrez Gene Database, 285852)
Link: https://ncbi.nlm.nih.gov/gene/285852
Set type: gene perturbation
Association: gene-gene associations by differential expression of gene A following perturbation of gene B
Measurement: gene expression by L1000 assay

Increased expression (250):
GAPDH, EIF5A, CHEK2, AQP3, UGT2B28, ABLIM1, MAP7, GRIA2, AQP1, MTUS1, CLDN10, F3, NEBL, HERC5, LCP1, MAP2K5, AKR1C3, HBB, RBM34, SCRG1, NRN1, DNAJA3, GPM6A, ALDH1A1, H1-10,
ACKR3, ATF3, CXCL5, GLDC, PLA2G2A, FABP7, GAS1, MBD1, LYVE1, VSIG4, CALR, CFH, TSPAN8, MANSC1, OPHN1, CYBA, AGTR1, PROM1, PLTP, ABCA8, ADGRG6, TMEM47, TMEM100, GUSBP3, ADAM28,
SELENOW, PPP1R3C, SORBS1, C1orf115, TSPAN12, FAM107A, CARMIL1, GPX3, GJA1, HSPA2, ADM, MX2, NCAM1, NDFIP1, AGT, KLK10, SYNM, GPX2, SLPI, DES, MT1M, CA2, KRT6A, NPTX2, DCN,
SHQ1, IFI6, TMEM45A, CASP10, BAALC, SORBS3, DACH1, CLIC5, CXADR, HIGD2A, ASRGL1, DUSP1, PLLP, CNR1, DAPK1, PBX3, TMSB15A, HERC6, RND3, RPS4Y1, SCD5, NRCAM, FGFR4, COL9A3, ANXA1,
PIH1D1, IFRD2, CDH2, MSLN, GATM, C3, GRWD1, FABP5, HPGD, SNX11, PLK1, FHL1, NDN, PTPRZ1, FCN3, JAM2, DLK1, RRAGD, GPRC5B, TNNT1, TPM2, LGALS9, SLC26A2, MMRN1, RAD51,
TCIM, NTS, CD34, PERP, EMX2, SPON1, FGFR3, SERPINB6, CLU, BMP6, ST6GAL1, EFNA1, CYFIP1, DDX11, MFAP5, EPN2, EIF3G, DCHS1, NNMT, GOLPH3L, AKR1B10, ARHGAP15, RUVBL1, CHMP2A, SPRR3,
SUPV3L1, TNNC1, DOK5, NDUFA9, HEY1, PLSCR1, TAC1, PMP2, TM4SF1, BMI1, TNFAIP6, PLSCR4, PMP22, VWA5A, KRT23, PRUNE2, DPYSL3, FAR2, PI3, AHNAK2, CLEC3B, CYP3A5, ZDHHC6, CD36, MYBL2,
SPAG6, FNDC3B, KHDRBS3, VPS35, SST, TDRD7, COBLL1, NPIPB3, DDB2, HPGDS, FSCN1, SRPRB, TFPI, APOL1, MYO1C, SPRR1B, CASP2, ROBO1, FXYD5, ATP1A2, LEFTY1, RPS5, SESN1, HMGCS2, TEK,
GLOD4, GPC3, EEF1A2, PDGFRL, FOSB, MS4A4A, ACKR4, COX6B1, CLTB, AQP4, HILPDA, CFI, IFIT1, IFIT3, BABAM2, DRG1, EHBP1, DYNLRB1, BANF1, VPS72, CRIP1, GUCY1A1, ATP5MC1, PDE4B, CTSS,
CRYAB, SERPINA5, PPP2R2B, IL15, RALB, ANGPT1, POLR2D, PIM1, NFATC1, PSMC3, TMEM160, LMO3, LGALS13, MYRF, FBLN5, VRK3, FXYD1, TCTN2, CALCOCO2, YWHAE, ACAT2, CYB5R2, GIPC2, SOX9, LMBRD1

Decreased expression (250):
LEF1, CXCL13, TRIB2, RAD23B, POU2AF1, GZMK, CXCL9, CD8A, GZMA, SIRT3, CYP1B1, DEGS1, MICAL2, PALLD, MLPH, IL2RB, TGFBI, JCHAIN, PEG10, CD3D, LTB, NKG7, XIC, VAMP1, TTC39A,
NFATC3, MMP9, CCR7, PAX5, ITK, STK17A, ZFP36L1, GREB1, SLC39A6, LCK, IL7R, EIF4G1, BANK1, PRKCB, AMDHD2, PNMA1, ADAM9, G0S2, KLRK1, PRF1, PTK2, PRDX2, HLA-DPA1, CCL19, TACSTD2,
NBPF10, CCL5, PNMA8A, PPP4R3A, AGR2, DMXL2, RBM26, PRPF4, SMYD2, IL27RA, CDH11, NVL, DCLRE1C, GBP1, ADCY1, RDH11, PLAU, MIR22HG, COL6A3, CLDN4, CRISPLD2, STK39, KLF13, LGALS3, HLA-DQA1,
LRRFIP1, RUBCN, CTSZ, BRD4, VEGFA, NAV2, GZMB, SORL1, TTC3, LPIN2, PCNX4, PLXNA1, PTCH1, CYP1A1, MAP9, OGFRL1, TCL1A, THAP9-AS1, PGGHG, SOCS1, RXRA, RCOR1, CDH3, LGR4, ARMCX3,
CREB1, ZBTB35, RIN2, TAOK3, IFI30, EIF5B, SOX4, CD27, ESF1, CCNA2, RUNX3, GEM, CCDC85B, MS4A1, COL4A2, RTN1, MET, COL18A1, ARMCX2, CD2, INHBA, ANXA3, OPN3, OLFM4, ITGBL1,
MTERF3, TFF3, DCPH1, KHNYN, LRIG1, ZNF281, CTSH, GZMH, SERINC5, ZNF12, CYP27B1, SMURF2, GALC, EPHB2, ENPP2, TIMM9, TFF1, AKR7A2, PXDN, ACTN1, MAFB, MRPL19, CXCL10, ARG2, VTCN1,
GPR65, FBXW2, TBL1X, SCUBE2, ETS1, MARCKSL1, TBC1D9, RSRP1, COL16A1, LAMB1, ITGAL, ESR1, TGFB2, PHLDA2, FGL2, DDAH1, LTF, SIX1, SELENBP1, SPTSSA, PNN, BCAR3, CD79A, CRH, GALNT3,
ZMAT3, MXRA7, CDC42EP3, RUFY2, PSAP, TAX1BP3, LDOC1, EZR, VCPKMT, CLEC11A, CXCR4, RETREG2, IGHMBP2, NRBF2, RNF6, PTGER3, RALGDS, SCG5, PTGER4, SOCS5, TCF3, FZD2, PICALM, PDPK1, SLBP,
MNDA, APOD, POLG2, AGRN, TYMS, HIC2, CST7, KIF14, DOCK10, MYBL1, ERBB3, CHST2, HSPA4L, SPON2, DBF4, FCN1, IL1B, MT2A, NNT, STC2, SPOCK2, LSM5, SLC25A37, AKR7A3, PTN,
SSX1, SH3YL1, PGAP6, FCER1G, CD81, SS18L1, SMCO4, RBM47, CD19, FZD7, ZNF277, LYRM2, SERPINA1, SCRIB, HOXC6, JARID2, SNAPC1, ZNF516, TWSG1, SIDT2, ZNF195, BPGM, ADCY7, ABCA2, ZNF84
